Organism: Homo sapiens
Source: CM4AI KOLF21J CRISPRi Gene Perturbation Atlas, Harmonizome

Up-regulated genes (281):
ACHE, ACTR10, ADAMTS4, ADAT3, ADH4, ADRB2, AHSG, AKR1D1, ALDH1L1, ALX4, AMH, AMHR2, ANKRD31, APOB, ARPP19, ATAD3C, ATP12A, ATP2B2, ATP8B3, ATP8B4, BATF3, BBOF1, BEGAIN, BSND, BTLA,
BTRC, C17orf100, C19orf67, C1QTNF2, C1QTNF7, CABP4, CACNA1E, CCDC62, CCDC85C, CEP131, CFAP57, CFTR, CHP2, CHRDL2, CHRNA4, CISH, CLDN19, COL7A1, COPS4, CORT, CPLX1, CRACD, CRYBG2, CTAGE4, CUBN,
CYP3A7, CYP46A1, DAND5, DEFB131B, DENND1C, DERL3, DISP2, DMRTC1, DNAAF11, DRC3, DRD4, DSC3, DTX3, DUSP10, EGFL6, EID3, EIF4E1B, ENG, ENOX1, EPAS1, ERAS, EYS, FAM107A, FAM167B, FAM222A,
FAM47E, FAM78A, FBLN7, FBXO7, FERRY3, FGD3, FGF18, FGFR3, FKBPL, FNDC5, FNDC7, FSCN3, FYB2, GAB3, GABPA, GET4, GGT1, GHRL, GJA5, GLI4, GLRA1, GNRH1, GPAT3, GPER1, GPR82,
GPRC5D, GSG1L2, H2AC11, H4C9, HAPLN1, HPCAL4, HSPB8, HTR4, HYKK, IDO2, IFFO2, IFT70A, IGSF6, IMPG1, IP6K1, IQSEC3, ISLR2, KBTBD11, KCNC1, KCNE3, KCNH6, KCNJ10, KCNJ13, KCNK10, KCTD21,
KDM7A, KIAA1755, KLC1, KRT222, KRTAP13-4, KSR1, LCP2, LCT, LGALS9, LIMS2, LOC122539214, LONP1, LRRC17, LSMEM2, LTF, MAGED4, MANEAL, MAP4K1, MAP7D2, MARCHF9, MEI1, MGAT4A, MKRN3, MPL, MROH7,
MROH8, MRPL53, MSC, MYCT1, MYOM1, NACA2, NALCN, NBPF20, NIPSNAP3B, NKD2, NLRP7, NOS1, NOX3, NOXA1, NPHS1, NPIPB15, NUTM2A, OPN3, OR10A2, OR2I1, OR8D4, OXCT2, OXER1, P2RX1, PARS2,
PBLD, PCDHAC1, PCDHB14, PCDHB3, PCDHB4, PDF, PDIK1L, PEBP1, PGBD4, PGCKA1, PGP, PHLDA2, PILRA, PIWIL2, PIWIL4, PJA1, PLAAT5, PLK3, PM20D1, PON1, PPP2R2A, PRDM5, PRLR, PRPF3, PRPF6,
PTPN9, PTX3, RAP1GDS1, RBM24, RBM38, RBP5, RCSD1, RELT, RGS19, RGS22, RIIAD1, RNASE4, RNASE6, RNF128, ROBO2, RPP14, RPS6KA4, RUNDC3A, S1PR1, SACK1A, SAMD15, SAXO4, SCGB1A1, SCRT1, SEC14L3,
SEC63, SEMA3A, SEMG1, SEZ6, SGCZ, SHC4, SLC15A2, SLC1A2, SLC25A35, SLC5A3, SLC5A4, SMIM10L2A, SPATA21, SPHKAP, SPMIP8, ST3GAL5, STAC2, STAT5A, SYBU, SYCE1L, TAS2R30, TCTA, TFAP2E, TLR2, TM4SF18,
TMEM114, TMEM132B, TMEM132D, TMEM187, TMEM229B, TMEM269, TMEM88, TMT1B, TNFRSF10C, TNFSF13B, TPSB2, TRIM38, TRPM8, TRPV4, TSLIG3C, TTC29, TTC39A, TTLL10, UNC5CL, VASH1, VCX3B, VSTM2B, WASHC1, YWHAH, ZC3H12A,
ZFP92, ZNF546, ZNF71, ZNF750, ZNF835, ZNG1C

Silenced gene: GTF2H1
